# RMC-6236_Hs 766T

Organism: Homo sapiens
Source: Harmonizome dataset Tahoe Therapeutics Tahoe 100M Perturbation Atlas
Set type: drug perturbation
Association: gene-drug perturbation associations by differential expression of gene following drug perturbation
Measurement: gene expression by RNA-seq

RMC-6236 perturbation in Hs 766T cell line (Tahoe Therapeutics)

Increased expression (100):
- FTH1 (ferritin heavy chain 1)
- CLU (clusterin)
- TIMP3 (TIMP metallopeptidase inhibitor 3)
- B2M (beta-2-microglobulin)
- SAMD9 (sterile alpha motif domain containing 9)
- IFIT2 (interferon induced protein with tetratricopeptide repeats 2)
- MT2A (metallothionein 2A)
- MYOF (myoferlin)
- TMSB4X (thymosin beta 4 X-linked)
- IFIT3 (interferon induced protein with tetratricopeptide repeats 3)
- MBNL2 (muscleblind like splicing regulator 2)
- IFI44L (interferon induced protein 44 like)
- ENO1 (enolase 1)
- KLF5 (KLF transcription factor 5)
- HLA-E (major histocompatibility complex, class I, E)
- KRT17 (keratin 17)
- RPS8 (ribosomal protein S8)
- PARP14 (poly(ADP-ribose) polymerase family member 14)
- AHNAK2 (AHNAK nucleoprotein 2)
- CAV1 (caveolin 1)
- IFITM3 (interferon induced transmembrane protein 3)
- LMO7 (LIM domain 7)
- MEF2A (myocyte enhancer factor 2A)
- HSP90AB1 (heat shock protein 90 alpha family class B member 1)
- RPS3 (ribosomal protein S3)
- SQSTM1 (sequestosome 1)
- TXNIP (thioredoxin interacting protein)
- STAT1 (signal transducer and activator of transcription 1)
- HSP90AA1 (heat shock protein 90 alpha family class A member 1)
- IFITM1 (interferon induced transmembrane protein 1)
- AHNAK (AHNAK nucleoprotein)
- RPS12 (ribosomal protein S12)
- RPL37 (ribosomal protein L37)
- MX1 (MX dynamin like GTPase 1)
- RPS6 (ribosomal protein S6)
- GBP2 (guanylate binding protein 2)
- DHRS3 (dehydrogenase/reductase 3)
- ANXA1 (annexin A1)
- ABI3BP (ABI family member 3 binding protein)
- DNAJA1 (DnaJ heat shock protein family (Hsp40) member A1)
- DSTN (destrin, actin depolymerizing factor)
- EIF2AK2 (eukaryotic translation initiation factor 2 alpha kinase 2)
- MARCKS (myristoylated alanine rich protein kinase C substrate)
- RACK1 (receptor for activated C kinase 1)
- EEF2 (eukaryotic translation elongation factor 2)
- IFI44 (interferon induced protein 44)
- SP100 (SP100 nuclear body protein)
- HLA-B (major histocompatibility complex, class I, B)
- LDHA (lactate dehydrogenase A)
- ARRDC3 (arrestin domain containing 3)
- MT1E (metallothionein 1E)
- RPL12 (ribosomal protein L12)
- IFIH1 (interferon induced with helicase C domain 1)
- NFATC2 (nuclear factor of activated T cells 2)
- TPT1 (tumor protein, translationally-controlled 1)
- RPS2 (ribosomal protein S2)
- RSAD2 (radical S-adenosyl methionine domain containing 2)
- SRRM2 (serine/arginine repetitive matrix 2)
- EIF1 (eukaryotic translation initiation factor 1)
- BHLHE40 (basic helix-loop-helix family member e40)
- ADAR (adenosine deaminase RNA specific)
- IFI16 (interferon gamma inducible protein 16)
- SOD2 (superoxide dismutase 2)
- RPL11 (ribosomal protein L11)
- ZFP36L1 (ZFP36 like 1 zinc finger CCCH-type)
- EIF4G2 (eukaryotic translation initiation factor 4 gamma 2)
- RPL37A (ribosomal protein L37a)
- RPS4X (ribosomal protein S4 X-linked)
- GBP4 (guanylate binding protein 4)
- ETS2 (ETS proto-oncogene 2, transcription factor)
- IFIT1 (interferon induced protein with tetratricopeptide repeats 1)
- ATF4 (activating transcription factor 4)
- SET (SET nuclear proto-oncogene)
- RPL26 (ribosomal protein L26)
- PRRC2C (proline rich coiled-coil 2C)
- RAI14 (retinoic acid induced 14)
- EPSTI1 (epithelial stromal interaction 1)
- RPS19 (ribosomal protein S19)
- MXRA5 (matrix remodeling associated 5)
- HIVEP2 (HIVEP zinc finger 2)
- RPLP0 (ribosomal protein lateral stalk subunit P0)
- SLC5A3 (solute carrier family 5 member 3)
- B4GALT5 (beta-1,4-galactosyltransferase 5)
- NPM1 (nucleophosmin 1)
- CLDN1 (claudin 1)
- PCDH1 (protocadherin 1)
- NAP1L1 (nucleosome assembly protein 1 like 1)
- PMAIP1 (phorbol-12-myristate-13-acetate-induced protein 1)
- HNRNPU (heterogeneous nuclear ribonucleoprotein U)
- SLK (STE20 like kinase)
- PNRC1 (proline rich nuclear receptor coactivator 1)
- TGM2 (transglutaminase 2)
- KCTD12 (potassium channel tetramerization domain containing 12)
- RPL5 (ribosomal protein L5)
- SFTPA2 (surfactant protein A2)
- SYNE2 (spectrin repeat containing nuclear envelope protein 2)
- EGLN1 (egl-9 family hypoxia inducible factor 1)
- HNRNPA1 (heterogeneous nuclear ribonucleoprotein A1)
- APOL1 (apolipoprotein L1)
- SEMA5A (semaphorin 5A)

Decreased expression (100):
FLNB, CD55, FOXO1, PALM2AKAP2, GAPDH, BCL2L1, PHLDB2, ITGA6, VCL, DOCK5, ITGA2, DPYD, TRIO, ITGA3, EGR1, LRRFIP1, EMP1, MBNL1, NDRG1, ADAMTS16, PDLIM5, RASAL2, HM13, SLC35F3, RCOR1,
CAPRIN2, FN1, LAMA5, COPA, PALLD, CALU, NEK7, MINDY2, RABGEF1, DUSP6, RAP1B, PICALM, ZEB1, IL1RAPL1, MCL1, HSPG2, GNB1, RBM39, BCAR3, MYO10, MICAL2, SULF1, RALY, ADAMTS6, SMYD3,
HERC4, LUZP1, DDAH1, MSN, ASPH, ST3GAL6, ACTN1, HIVEP3, WASF2, ASAP2, PSD3, FOSL1, OSMR, IGF2, LDLR, SETX, PODXL, ANKRD33B, POTEF, CDK6, GLG1, SEC31A, TRPC4AP, C4BPB, CEMIP,
CMIP, ZCCHC7, SLC45A4, MON2, CD44, RAB10, TMSB10, RTN4, ACTN4, FOXP1, ITSN1, CAPZA1, MPRIP, NFAT5, CDH11, INTS6, CAP1, SLCO1B3, NLRP1, STC1, GRK5, PLS3, ARPC2, RAB7A, LAMC1
